# Microrna Arm Switching Uridylation GSE148685 1

Organism: Homo sapiens
Source: Enrichr library RNAseq Automatic GEO Signatures Human
Set type: genes differentially expressed between conditions of a GEO RNA-seq study

Up-regulated or higher (250):
AARS1, ABC14-864958H18.2, ABCC5, ABCE1, ABCF2, ABHD12B, ABL1, AC004057.1, AC004076.7, AC069368.3, AC084219.2, AC104534.3, AC144530.1, ADAMTS6, ADRA1A, ADSL, AFAP1, AGPAT5, AHNAK, AK4P1, AL135787.1, AL135791.1, ALG1L1P, ANKRD1, ANKRD12,
APPL2, AQR, ARB2A, ARPC3, ASB1, ATIC, ATP5PDP4, ATP6V1D, B4GALT6, BCL7B, CALB1, CALU, CAMSAP2, CCN1, CCT3, CCT7, CD24, CDH19, CH17-64J14.4, CHRFAM7A, CICP3, CLPB, CLTC, CORO1C, CS,
CSDE1, CTB-78O21.1, CUX2, DARS2, DDX10, DDX21, DOCK1, DPF3, DPYD, DR1, DST, DYNC1H1, ECT2, EDEM3, EEF1G, EEF2, EIF2S1, EIF3A, EIF3C, EIF3D, EIF4G2, ELP1, ENTR1, ERBIN, ESRP1,
ESYT1, ETF1, EZR, FAM168B, FAM194C, FAM86B2, FBN2, FER, FGF10, FLNA, FLNB, FNDC1, FOS, GDF5-AS1, GEMIN5, GFM1, GNL3L, GNPAT, GPI, GRINA, GRM2, GSPT1, GTF2A1, GTF2IP9, GTPBP4,
H2AC15, H2AZ2, HECTD1, HNRNPA3P6, HNRNPCP1, HS3ST5, HSPA4, IARS1, IGF2R, IMPDH2, IPO4, IPO5, ISY1, ITGAV, KATNAL1, KIDINS220, KIF20A, KIF5B, KLHL18, KRT17P5, LARS1, LBR, LCLAT1, LMO7, LRIG1,
LRP6, LSM12P1, LYAR, MACO1, MAFF, MAP1B, MLX, MPRIP, MTDH, MTMR6, MYEOV, MYH2, NAA15, NAA20, NCAPD2, NEK7, NEXN, NIP7, NLRP10, NME1-NME2, NOC3L, NRIP1, NSUN2, NUP58, NUP93,
OPA1, OPN1SW, OR51B3P, OSBPL8, OXCT2P1, PA2G4, PABPC4, PAK2, PALM2AKAP2, PARD6G, PARP1, PARVA, PCNPP1, PKP1, PNPO, POLR2B, PPP1R15A, PPP6R3, PRMT5, PROSER2, PRPF8, PSMD10, PSMD2, PTPN11, PTPN21,
PTX3, PYGO2, RABGEF1, RBMX, RFLNB, RNF19BPY, RP11-1223D19.2, RP11-124L9.1, RP11-1281K21.1, RP11-1415C14.4, RP11-278L15.6, RP11-553P9.1, RP11-705C15.2, RP4-673D20.3, RP5-1022E24.6, RPL13AP25, RPL26L1, RPL36A-HNRNPH2, RPL7AP33, RPL9P7, RPS29, RRP1B, RWDD4, S100A2, SARS1,
SBDS, SBDSP1, SEC23B, SEC61A1, SEC62, SEH1L, SEL1L, SF3B3, SIN3B, SLC38A1, SLC4A7, SMAD5, SMARCA1, SMC2, SMN2, SNAI2, SNAPC1, SPTBN1, SSR1, STAG1, STK38L, STX2, SUB1, SUGT1, SUPT16H,
TBC1D22B, TBC1D3K, TFRC, TGIF2-RAB5IF, TIMM21, TM9SF3, TMEM151B, TMIE, TMTC2, TRIAP1, TRIO, TRRAP, TSPAN3, TSPY6P, TSSK5P, TTC13, TXNRD2, UBB, UTP4, VARS1, VIRMA, ZBTB1, ZC3H7A, ZFHX4, ZNG1C

Down-regulated or lower (250):
AC009950.1, PPP1R3C, TRIM69, SLC20A1, H2AC25, TRIM25, SLC25A28, TRIM5, TNFSF10, MATN1, CARD16, BATF2, APOL3, HERC6, BTN3A2, IFIT2, ZC3HAV1, APOL1, IFI27, RBCK1, LRIG3, APOLD1, FGF18, N4BP1, SLC22A16,
JAKMIP2, SPEM2, ZBTB20, IFI6, CCL5, APOL6, RNF31, MYD88, JPH4, ANGPTL1, MED8, HLA-B, UBD, MLLT6, HERC5, IFI35, KBTBD11-OT1, HELZ2, DDX60, SORBS2, MGAT3, IFIT3, ISG20, GTF2H2B, APOL2,
CD34, CH25H, GP5, PFKFB4, HMGCS1, USP18, TAP1, AIM2, NMI, RMI2, IFITM1, PSMB10, C2orf66, PSORS1C1, TRAFD1, UGT1A6, PPM1K, TRIM14, ADH6, KCNQ3, C1orf216, PARP10, ETV6, FYB1, PLSCR1,
GID8, ELFN1, HLA-F, STAT1, ADAM1A, CASP1, ZCCHC3, MOV10, SEC16B, SOCS1, TRIM26, AGO2, FYCO1, TRANK1, APOBEC3F, MX2, RP11-119F19.4, IFIT1, LDLRAD4, RPA2, SYTL5, DHX58, GBP1, CMPK2, PML,
CACUL1, PSMB9, BLZF1, IFIT5, CCND3, IFITM3, PARP9, IFI16, CTD-2521M24.13, H4C15, LGALS9, SATB1, TREX1, CSRNP1, SECTM1, SAMD9L, EPSTI1, FAM222B, ADAR, HLA-DPA1, TRIM21, PLAAT4, SMTNL1, DISC1, FAM131B,
TDRD7, FAM47E-STBD1, PDGFRB, PRRT3, DDO, NEU4, XIRP1, PCDH18, FAM231D, CMKLR1, LAP3, TMEM229B, ANKRD46, ZNFX1, ZBTB7B, SAMD9, XAF1, BICDL1, RNASEL, TBC1D3L, GBP3, RPEL1, TLDC2, RP11-766F14.2, STAT2,
OAS3, ALK, GTF2IP6, IFI44L, CABCOCO1, IFI44, LMO2, NTNG2, ACSM5, LY6E, DTX3L, SPATS2L, RNF103-CHMP3, AC000095.12, SPRYD7, PLEKHA4, PTGIR, RIGI, BST2, CXCL10, IFIH1, UBA7, C5AR1, IL15RA, BTN3A1,
MSMO1, TLR3, IRF7, UNC93B1, IRF2, HMGB1P3, LGALS3BP, HEXD, TRIM34, IRF9, RFX5, SIX1, CNP, SP100, DDX60L, OASL, ZBTB47, RSAD2, ZNF395, PROX1, PSMB8, SFXN5, HDX, GLI3, PARP14,
ACVRL1, CTSO, NIPAL4, PARP12, OLFML2B, BMP5, CASP7, NT5C3A, TRIM22, CYB561, DNM1P34, RTP4, SP110, HLA-C, RP11-820K3.2, OAS2, BTN3A3, EIF2AK2, PHF11, TRIM38, CA11, USP41P, ANGPTL7, NRP2, CACNG4,
IDO1, SLC18B1, RP11-468E2.4, ALX4, LRRN2, HLA-E, IL22RA1, SAMHD1, KCNH2, REC8, FAM110D, CD276, OGFR, SHFL, PAQR6, UBE2L6, OAS1, TAPBP, PSME2, DENND11, ISG15, GIMAP2, SLC15A3, GMPR, NLRC5

Study: GSE148685
